Set: R-Loop Xrn2 Hybrid Resolution GSE155865 1
Species: Homo sapiens
Database: Enrichr library RNAseq Automatic GEO Signatures Human
Study: GSE155865
Set type: genes differentially expressed between conditions of a GEO RNA-seq study

Up-regulated or higher (250):
ARL6IP1, ADAMTS6, TNFRSF10B, PDGFRA, AGO1, DCP2, DDT, SEPTIN11, TGFBR1, STC1, AMMECR1L, TBC1D4, SLC6A8, IL17RD, DNMT3B, IFT38, MEAK7, LFNG, SLC26A6, OAT, ALDH4A1, EPHX1, CLDN12, SAT1, STARD4,
KRT18, VPS25, SQLE, HECA, DDAH1, TGFBI, DCAF16, TRPA1, CXCL14, FUOM, SEMA7A, ASB13, MINPP1, CENPV, KCTD11, CCDC144NL, SLFN5, TGFA, ADAM10, SLC35F5, HAPLN1, EBP, HMGCS2, SCCPDH, LPXN,
CD82, ACTG1, MSMO1, STEAP3, EIF2AK1, FLNB, SLC46A3, NELL2, CXorf38, ADAM19, PDK1, EFR3A, BMP4, HDAC9, DDX17, SLC46A1, CLIP4, ZNF404, CPOX, BNIP3, EXPH5, PSMD3, ATP2B1, GALNT15, AMIGO2,
SLC7A11, SCD, QPCTL, EIF3I, CMKLR2, PPM1E, IER3, SHOC1, ERG28, RORA, NCF2, HMGCS1, MACROH2A2, ANKRD10, PPP3CA, HMGCR, SLC29A2, APOL6, LOXL4, RNF4, RECK, CDH12, GRAMD2B, FAM234B, PCCB,
SINHCAF, SLC6A15, KRAS, MACROH2A1, CDC42SE2, PPP2R1B, ATAD3B, ALPP, ILDR2, IGSF3, LEPR, ALDOC, CCND2, ITPR2, RP11-529A4.4, CNN3, NRIP3, TMPRSS3, SLC6A9, DHCR7, ANO2, MKNK2, HAPLN3, MCL1, CMTM4,
IQGAP1, OLFM1, PCDH1, SLC2A3, ERRFI1, PATL1, PELI2, PAQR8, MISP, BMPR1B, SF3B5, RRAGB, MFAP5, SLC2A6, TMEM41A, FUT1, C6orf15, ENTPD4, NONO, SLC31A1, CLTCL1, KLF2, ACOX1, SOCS3, IL1RAP,
MDGA2, ZBTB38, SAA1, PAM, DEXI, DRAXIN, PGD, APOLD1, JCAD, ITGA4, FHIP2A, MPG, BCL7A, PXN, ARHGAP31, SAMM50, FGF21, GPER1, TSC22D1, MCUB, FDFT1, STAT3, PCK2, REEP3, NEK7,
GFPT2, RGS16, CDK15, PPARA, CD70, DZIP1, SLC29A4, PLAC8, TSC22D3, ZNF114, TKT, TUBA1A, GSPT1, ANXA8, PTPN13, PGM2L1, UBBP4, MYEOV, PFKFB4, TNFRSF11B, CYP51A1, FAM231D, KMT5A, SUN3, CCND1,
SLC2A1, TOR1B, PCGF5, PROCR, FOS, RIPOR2, WSB2, NTAQ1, TMEM9, DYSF, RHOB, MFSD1, SPPL2A, AGT, DDR2, NLRP3, INPP5A, SLC26A4, TIMM17A, CEP295NL, ACSS2, TUBB6, PTPRR, MAN1A1, LRRN1,
SERINC2, UST, TMEM154, CCL26, PNPLA3, ATPSCKMT, LUM, SFRP1, PGAP6, COL4A5, ISCA2, DOCK4, TEX10, C4orf46, IL7R, ZNF542P, PDGFC, PRICKLE1, MYORG, CBFB, OSBPL3, MCAM, IGDCC4, KIF21B, SMYD5

Down-regulated or lower (249):
ABCD1, AC007325.4, AC013461.1, ACTA2, ACY1, ADGRL2, ADM, AFG3L1P, AGA, AHCY, ALDH1L1, ALDH2, ALDH3A2, ANGEL2, AP1S1, AP2A1, ARHGEF12, ARPIN, ASF1B, ATP1B1, ATXN7L3B, BAG1, BAZ2B, BBOF1, BCL2L2,
BDNF, BPIFB4, BRI3BP, BTBD2, BTN3A2, CADM4, CALB2, CAMK2G, CAMKK1, CARNMT1, CBR4, CCDC25, CCDC85C, CDK4, CDON, CENPU, CHMP3, CHST14, COG4, COL26A1, COL3A1, COPS7A, CRIM1, CSMD2, CTDSPL2,
CX3CL1, DCBLD2, DCTN2, DDHD2, DDX5, DESI1, DFFA, DGKG, DHRS2, DKK3, DNAL1, EDN2, ELAVL1, ELK4, EPHA5, EPN2, ESM1, ESYT2, ETNK1, EVA1A, FAM111B, FAM168B, FEM1A, FIS1, FLRT2,
GALC, GALNT10, GNAZ, GNB1L, GPR176, GSAP, GSTA4, GSTZ1, GTF3A, H6PD, HADH, HEXA, HIBADH, HIPK1, HSD17B11, HTRA1, HTRA3, ID1, ID3, ID4, IGFBP7, IL11RA, ILK, ITGA6, JAG1,
JPH3, KCNJ8, KIAA0319L, KITLG, KRT17, LAMA1, LCP1, LCTL, LDLRAD4, LIMCH1, LIPH, LMLN, LNP1, LRP12, LRRC20, LRRC23, LRRCC1, MAGEA6, MAP3K2, MBTPS1, MED8, MEGF6, MKRN2, MLEC, MLLT11,
MMP3, MRPL40, MRPL45, MTCL2, MXD4, MYL9, MYO10, MYO5B, MYO7B, NEDD1, NHSL3, NME4, NMT1, NR1D2, NRG1, NRP1, NSA2, NUDCD3, OGDHL, OSGEP, PABPC4L, PACS2, PALM2AKAP2, PCDH7, PCLO,
PDE1C, PDE4B, PEX6, PFKP, PHTF1, PIR, PKIG, PLEKHA2, POFUT2, PPP1R3C, PPP1R3F, PPP2R2B, PPP6R2, PRKAG1, PRKCH, PSAP, PSMC2, PSMD1, PTBP2, RAB7B, RBM3, RCBTB2, RHOBTB1, RHOBTB3, RIMS3,
RP5-1187M17.10, RRM2, SAMD11, SCARB2, SEMA3B, SEMA3C, SEMA5A, SERPINA3, SERPINE1, SESN3, SF3B3, SFMBT2, SLAIN2, SLC38A10, SLC39A6, SLC4A7, SLC6A17, SLC9D1, SMAD9, SNAP25, SOCS5, SORL1, SPOCD1, SPP1, SPTLC1,
SRF, SUMF1, SYNE1, SYNJ2BP, SYT2, SYTL5, TAGLN, TASOR, TBCEL, TCF19, TCTN1, TENM2, TEX19, TFDP1, TIMMDC1, TKFC, TLN2, TLNRD1, TMED10, TMED3, TMED7-TICAM2, TMEM255A, TMTC1, TMTC4, TMX3,
TMX4, TNC, TNFAIP6, TOR3A, TPM1, TTL, TTYH1, TYSND1, UFM1, UHMK1, UNKL, URB1, UROS, USP25, VCP, VIPAS39, XPC, XPNPEP1, XPOT, XXYLT1, ZBTB5, ZCCHC14, ZNF219, ZNF853
